CPC006 HA1E 24H-blebbistatin-40.0
Homo sapiens, Enrichr library LINCS L1000 Chem Pert

Set type: genes differentially expressed after treatment with a drug or compound
Resource: https://clue.io/

Up-regulated or higher (46):
- PAX4 (paired box 4)
- KCND3 (potassium voltage-gated channel subfamily D member 3)
- DNASE1L2 (deoxyribonuclease 1 like 2)
- ITSN1 (intersectin 1)
- APEH (acylaminoacyl-peptide hydrolase)
- CD47 (CD47 molecule)
- PTPRF (protein tyrosine phosphatase receptor type F)
- ADAM28 (ADAM metallopeptidase domain 28)
- PKLR (pyruvate kinase L/R)
- CD58 (CD58 molecule)
- CXCR4 (C-X-C motif chemokine receptor 4)
- CDC14A (cell division cycle 14A)
- B4GALNT1 (beta-1,4-N-acetyl-galactosaminyltransferase 1)
- GART (phosphoribosylglycinamide formyltransferase, phosphoribosylglycinamide synthetase, phosphoribosylaminoimidazole synthetase)
- ASF1B (anti-silencing function 1B histone chaperone)
- ALDH18A1 (aldehyde dehydrogenase 18 family member A1)
- TMEM50A (transmembrane protein 50A)
- GP9 (glycoprotein IX platelet)
- FGFR2 (fibroblast growth factor receptor 2)
- ACOX1 (acyl-CoA oxidase 1)
- DGCR8 (DGCR8 microprocessor complex subunit)
- DDX27 (DEAD-box helicase 27)
- ZNF814 (zinc finger protein 814)
- RBM6 (RNA binding motif protein 6)
- ZNF813 (zinc finger protein 813)
- APOOL (apolipoprotein O like)
- GTF2H2B (general transcription factor IIH subunit 2B (pseudogene))
- FOXD2 (forkhead box D2)
- GTPBP8 (GTP binding protein 8)
- CCNI (cyclin I)
- AIRIM (AFG2 interacting ribosome maturation factor)
- ATXN2L (ataxin 2 like)
- BCLAF1 (BCL2 associated transcription factor 1)
- AVIL (advillin)
- MISP (mitotic spindle positioning)
- APOE (apolipoprotein E)
- PAGR1 (PAXIP1 associated glutamate rich protein 1)
- MPZL1 (myelin protein zero like 1)
- DYRK2 (dual specificity tyrosine phosphorylation regulated kinase 2)
- CDK13 (cyclin dependent kinase 13)
- CEP76 (centrosomal protein 76)
- ARIH1 (ariadne RBR E3 ubiquitin protein ligase 1)
- CPD (carboxypeptidase D)
- GTF2E2 (general transcription factor IIE subunit 2)
- ASB6 (ankyrin repeat and SOCS box containing 6)
- GALNT3 (polypeptide N-acetylgalactosaminyltransferase 3)

Down-regulated or lower (40):
ADCY2, ANGPTL2, ANKRA2, ARHGAP28, ASAP3, ATF7IP, BMP3, BRD4, CA12, CARMIL1, CCDC59, CD24, CD7, CDC14A, CDC42BPA, CLEC16A, CREB1, CUL5, DNAJC6, EIF2S2, EP400, FRZB, GAPDH, HEG1, LRRC15,
MAGEB2, MCUR1, ME2, NAXD, NOTCH1, NPRL3, PPAT, PTGDR, PVR, REX1BD, RGS2, SLC5A6, SSBP2, TMPRSS3, TSKU
